# Benethamine

Organism: Homo sapiens
Source: Enrichr library Proteomics Drug Atlas 2023
Set type: proteins whose abundance changes after treatment with a compound
Resource: https://www.nature.com/articles/s41587-022-01539-0

Up-regulated or higher (143):
- ABHD5 (abhydrolase domain containing 5, lysophosphatidic acid acyltransferase)
- ACIN1 (apoptotic chromatin condensation inducer 1)
- ACP1 (acid phosphatase 1)
- ACVR1B (activin A receptor type 1B)
- AIF1L (allograft inflammatory factor 1 like)
- ALKBH5 (alkB homolog 5, RNA demethylase)
- ALMS1 (ALMS1 centrosome and basal body associated protein)
- ANTXR1 (ANTXR cell adhesion molecule 1)
- ARHGEF17 (Rho guanine nucleotide exchange factor 17)
- ASTE1 (asteroid structure-specific endonuclease 1)
- ATG2B (autophagy related 2B)
- ATP2C2 (ATPase secretory pathway Ca2+ transporting 2)
- ATP6V0A1 (ATPase H+ transporting V0 subunit a1)
- ATXN7L1 (ataxin 7 like 1)
- B9D1 (B9 domain containing 1)
- BBS7 (Bardet-Biedl syndrome 7)
- BEND7 (BEN domain containing 7)
- CBFA2T2 (CBFA2/RUNX1 partner transcriptional co-repressor 2)
- CCDC66 (coiled-coil domain containing 66)
- CDAN1 (codanin 1)
- CDC25B (cell division cycle 25B)
- CHST12 (carbohydrate sulfotransferase 12)
- CILP2 (cartilage intermediate layer protein 2)
- CORO2A (coronin 2A)
- CSNK1A1L (casein kinase 1 alpha 1 like)
- CSNK1G3 (casein kinase 1 gamma 3)
- DCAF17 (DDB1 and CUL4 associated factor 17)
- DDX46 (DEAD-box helicase 46)
- DNAJB5 (DnaJ heat shock protein family (Hsp40) member B5)
- DNAL4 (dynein axonemal light chain 4)
- DRC4 (dynein regulatory complex subunit 4)
- EIF2AK3 (eukaryotic translation initiation factor 2 alpha kinase 3)
- F2RL1 (F2R like trypsin receptor 1)
- F3 (coagulation factor III, tissue factor)
- FAAP100 (FA core complex associated protein 100)
- FADS3 (fatty acid desaturase 3)
- FAM177A1 (family with sequence similarity 177 member A1)
- FGFRL1 (fibroblast growth factor receptor like 1)
- FN1 (fibronectin 1)
- GAS2L3 (growth arrest specific 2 like 3)
- GNPTG (N-acetylglucosamine-1-phosphate transferase subunit gamma)
- GPATCH4 (G-patch domain containing 4 (gene/pseudogene))
- H3C1 (H3 clustered histone 1)
- HLA-F (major histocompatibility complex, class I, F)
- HMGN2 (high mobility group nucleosomal binding domain 2)
- HNRNPU (heterogeneous nuclear ribonucleoprotein U)
- ICAM1 (intercellular adhesion molecule 1)
- IER3IP1 (immediate early response 3 interacting protein 1)
- IFT172 (intraflagellar transport 172)
- IRX4 (iroquois homeobox 4)
- JMJD4 (jumonji domain containing 4)
- JUND (JunD proto-oncogene, AP-1 transcription factor subunit)
- KGD4 (alpha-ketoglutarate dehydrogenase subunit 4)
- KMT5B (lysine methyltransferase 5B)
- LMO7 (LIM domain 7)
- LOC400499
- LRRC28 (leucine rich repeat containing 28)
- LRRC45 (leucine rich repeat containing 45)
- MAPK14 (mitogen-activated protein kinase 14)
- MDK (midkine)
- MDM4 (MDM4 regulator of p53)
- MED30 (mediator complex subunit 30)
- MIB2 (MIB E3 ubiquitin protein ligase 2)
- MIPOL1 (mirror-image polydactyly 1)
- MPZL2 (myelin protein zero like 2)
- MTHFD2 (methylenetetrahydrofolate dehydrogenase (NADP+ dependent) 2, methenyltetrahydrofolate cyclohydrolase)
- MYC (MYC proto-oncogene, bHLH transcription factor)
- MYH6 (myosin heavy chain 6)
- NDFIP1 (Nedd4 family interacting protein 1)
- NDFIP2 (Nedd4 family interacting protein 2)
- NEDD8 (NEDD8 ubiquitin like modifier)
- NFIB (nuclear factor I B)
- NFIX (nuclear factor I X)
- NIN (ninein)
- NLRX1 (NLR family member X1)
- NOLC1 (nucleolar and coiled-body phosphoprotein 1)
- NPHP3 (nephrocystin 3)
- OSTM1 (osteoclastogenesis associated transmembrane protein 1)
- PDE4B (phosphodiesterase 4B)
- PET117 (PET117 cytochrome c oxidase chaperone)
- PEX5 (peroxisomal biogenesis factor 5)
- PGGHG (protein-glucosylgalactosylhydroxylysine glucosidase)
- PIAS3 (protein inhibitor of activated STAT 3)
- PIP5K1A (phosphatidylinositol-4-phosphate 5-kinase type 1 alpha)
- PITX1 (paired like homeodomain 1)
- PLEKHA3 (pleckstrin homology domain containing A3)
- PMS1 (PMS1 homolog 1, mismatch repair system component)
- POLR1D (RNA polymerase I and III subunit D)
- PRELID3B (PRELI domain containing 3B)
- PRRX2 (paired related homeobox 2)
- PSD3 (pleckstrin and Sec7 domain containing 3)
- PSEN2 (presenilin 2)
- PTTG1IP (PTTG1 interacting protein)
- RAB33B (RAB33B, member RAS oncogene family)
- RBBP8 (RB binding protein 8, endonuclease)
- RIC1 (RIC1 partner of RAB6A GEF complex)
- RMI2 (RecQ mediated genome instability 2)
- RPGRIP1L (RPGRIP1 like)
- RPL35 (ribosomal protein L35)
- RPS8 (ribosomal protein S8)
- RTN4RL2 (reticulon 4 receptor like 2)
- S100A10 (S100 calcium binding protein A10)
- SAYSD1 (SAYSVFN motif domain containing 1)
- SCAP (SREBF chaperone)
- SEC14L1 (SEC14 like lipid binding 1)
- SEMA6B (semaphorin 6B)
- SF3A3 (splicing factor 3a subunit 3)
- SGSH (N-sulfoglucosamine sulfohydrolase)
- SH3RF2 (SH3 domain containing ring finger 2)
- SLC12A4 (solute carrier family 12 member 4)
- SLC17A5 (solute carrier family 17 member 5)
- SLC38A2 (solute carrier family 38 member 2)
- SLC45A1 (solute carrier family 45 member 1)
- SLC71A2 (solute carrier family 71 member 2)
- SPATA33 (spermatogenesis associated 33)
- STEAP1 (STEAP family member 1)
- SUCLG2 (succinate-CoA ligase GDP-forming subunit beta)
- SYTL3 (synaptotagmin like 3)
- TASP1 (taspase 1)
- TBC1D30 (TBC1 domain family member 30)
- TCIRG1 (T cell immune regulator 1, ATPase H+ transporting V0 subunit a3)
- TDG (thymine DNA glycosylase)
- TMBIM6 (transmembrane BAX inhibitor motif containing 6)
- TMEM102 (transmembrane protein 102)
- TMPPE (transmembrane protein with metallophosphoesterase domain)
- TNFSF9 (TNF superfamily member 9)
- TOR2A (torsin family 2 member A)
- TPM3 (tropomyosin 3)
- TPM4 (tropomyosin 4)
- TRAIP (TRAF interacting protein)
- TRIM37 (tripartite motif containing 37)
- UBE2G1 (ubiquitin conjugating enzyme E2 G1)
- UBXN8 (UBX domain protein 8)
- USP20 (ubiquitin specific peptidase 20)
- VSIR (V-set immunoregulatory receptor)
- YBX3 (Y-box binding protein 3)
- ZHX2 (zinc fingers and homeoboxes 2)
- ZNF200 (zinc finger protein 200)
- ZNF346 (zinc finger protein 346)
- ZNF580 (zinc finger protein 580)
- ZNF616 (zinc finger protein 616)
- ZNF668 (zinc finger protein 668)
- ZWINT (ZW10 interacting kinetochore protein)

Down-regulated or lower (139):
RAB30, WDFY2, ZBTB43, TMEM41A, GPRC5C, ZNF770, PRX, PRRG1, KAT14, COMMD3, OSMR, LEPROTL1, POT1, ATMIN, PCDH1, TMUB2, FOXO1, LRP6, RANBP17, PHF21A, SLC25A39, C1GALT1C1, ITGA6, TMEM11, SIGIRR,
NANP, MED22, PLIN2, CDC37L1, GLB1, TIPIN, MINDY4, TIGD5, D2HGDH, TTLL4, ARL13B, SUCO, WIPI1, ANAPC11, ELF2, RPL26, TRIM13, MIEN1, CEP290, TIPE1, CUTA, PAQR7, ERAP1, MFSD6, SPRTN,
SH2D3A, PRKCB, RGPD8, RAB31, GAMT, PTCD2, HRH1, RINL, PLAAT3, NPHP1, SERPINB8, ISCA2, WDR20, ICMT, PKHD1L1, TNFAIP8, FAM185A, TRMT44, ELMO1, HM13, ABHD3, ZFP64, PRMT2, GKAP1, POLR2K,
PTPRU, TTC7A, PTPRK, ZFP37, KDELR2, ZNF552, FURIN, ELOC, RNF41, MPND, SLC25A30, HEXIM2, ERICH5, RASSF7, REV3L, SIAE, MYPOP, MYT1, TENM2, BARD1, ATP8B1, HYKK, PRR5, CDK18, GTF2A2,
BORCS7, CLCN3, CHSY3, SYNE4, ZNF22, TRAPPC6B, MYO1G, MED31, ORMDL1, ATP6V1F, SEPSECS, CCDC158, POLR3H, LRRC8D, MYO15A, GIGYF1, ZNF264, ZNF227, ICAM5, GALNT3, FLNA, KAT5, ZNF654, MARCKS, METTL22,
ADGRL1, GTF2IRD1, USP43, PPP1R35, KDF1, SNCA, PLA2G15, TOMM5, DBI, GLRX, RTL8C, CINP, AREL1, LAMA5
